TMEM104
Homo sapiens, Enrichr library LINCS L1000 CRISPR KO Consensus Sigs

Set type: genes differentially expressed after knockdown, knockout, mutation or overexpression of the named gene
Resource: https://maayanlab.cloud/sigcom-lincs/#/Download

Up-regulated or higher (246):
LSM2, GZMB, MMP12, SNX11, GABARAPL2, ORC4, PPP1R3C, RANBP1, PAK1, CST7, SH3BGRL, ALDH3A2, LGALS2, ACTA1, GLO1, VAMP8, ENPP2, CYBRD1, GLOD4, BIRC5, PMM1, TNNT1, MCM6, TMEM38B, NSL1,
COX7A2L, VCAM1, MAP3K5, RNF5, SPTSSA, HPGD, TCEAL1, DHRS1, TRMT5, TAX1BP3, DNAJC12, GLS, MRPS16, GINS1, SAMSN1, EIF2AK1, KRT16, PHLDA1, RAB38, GJA1, CXCL10, ENC1, PALLD, HAX1, PDGFC,
ACOT7, ITGAE, AKR7A3, PENK, SORT1, MXRA7, CDKN2C, ID3, CCL13, RNASE1, THY1, PRDX2, AMDHD2, SNX3, HMGN4, RNASE6, POP4, PCK1, OIP5, CDHR5, GZMA, ANG, NUSAP1, RAD23B, ACTL6A,
APOBEC3G, PRUNE1, PHYH, PON3, CXCL11, CD8A, TMEM230, ESRP1, TTLL1, HNMT, CEACAM6, ZDHHC4, C1QA, TIPRL, GCA, STAP2, ZNHIT1, SRP9, HLA-DQB1, KYAT3, LYZ, CRCT1, SFTPB, BANK1, ERI2,
GSTM3, NTHL1, CBR4, PFKL, MAPK1, SPINT1, APOBEC3B, G3BP1, CD9, CLC, PPP2R3C, MICAL2, GUCY1A1, RARRES2, DCK, FMO5, HLA-DPA1, CHI3L1, TST, KLHDC3, CTSK, CDC42, PHACTR2, CD40, SDC4,
CPB1, AKR7A2, PRSS8, PDGFRA, GSTA4, DSC2, PRSS3, MGAM, CLEC7A, QPCT, NUPR1, GUK1, RPS5, ALDH5A1, LDOC1, CDC20, COL4A3, TMEM106B, VPS72, CCL5, RBX1, ATRAID, DAZAP2, ACAA2, NUDT1,
CRYL1, ECHDC2, FST, ZNF32, IFITM1, SMCO4, MAP7, LTBP1, ENPP4, OAT, GALNT3, ANXA4, PCP4, ISG15, BOLA1, HEBP1, TMEM106C, NBL1, SLC38A1, MAD2L1, BIRC3, GALNT1, CHIC2, SELENOP, CCNB2,
RCN2, TMEM14A, CPA3, CLIC3, JCHAIN, PLA2G4A, EPHX2, ADAMDEC1, FZD5, PTP4A1, TPSAB1, SUMO1, CXCL9, HOPX, CKB, ACP5, XCL1, ASL, PPP3CB, SERPINI1, CETN2, FIS1, LMO4, TCF21, COA3,
PEX11B, CLEC10A, CLGN, RER1, EPB41L4B, DNAJA3, SULF1, IFI35, CD69, NLRP2, CXCL13, MAT2B, S100P, SPINT2, ITM2B, C1RL, RPA3, GBP1, VKORC1, POLR3K, ICA1, CBY1, CD52, RHOB, DLGAP5,
KCNK3, TPSB2, DPYSL2, FXYD3, MSMO1, ID1, NFATC3, NPY, CKS1B, SIRT3, DCXR, GCHFR, SGCB, SRD5A1, TMEM165, IFIT1, IDO1, IMPA2, PLPP3, CCNA2, DDX60

Down-regulated or lower (247):
RRAD, LMO2, ALDH1A3, DNAJC2, TCN1, MAOB, PABPC3, NRCAM, OXTR, LRP8, AKAP12, OLFM1, PLAC8, LRP4, ADGRG2, ABLIM1, SYBU, CXCL1, PCDH9, CD93, ABCA8, CNOT4, NLGN4X, NINJ1, SNCA,
PTDSS1, MYOF, KDM5D, EDN3, WFDC2, FCGBP, PLXDC1, ECPAS, SEC14L1, PODXL, NOTCH2NLA, THSD7A, MYH11, HSP90AB1, STC1, LGALS3BP, SLC35G2, CHST7, EEF1D, CALCA, GALNT2, CASP2, IGF1, LYN, LHFPL6,
ARHGAP32, OPHN1, SRPX2, INSR, HNRNPA1, PRAME, RCN1, NR2F2, SLC20A1, ASAP1, TAC1, SAFB2, TCF7, MGLL, UPK1B, ASRGL1, APOD, TNFSF10, ENTPD4, DCP1A, SORL1, GOLGA8H, IGF1R, MPDZ, MKNK2,
CCL20, PTCH1, CHD7, SNRNP70, PTN, AQP3, MSX1, ARHGEF40, TPPP3, LCN2, IKBKE, SCD5, SLC1A3, PELI1, STK10, BHLHE41, TRPM3, ACSBG1, MFAP5, KRT23, CPEB1, FXYD5, IL6, ITIH5, SUSD6,
DDX3Y, ADCY1, NRXN3, HSP90AA1, THBS4, CHL1, ZYX, CDH2, LAMB1, MCAM, LRRFIP1, PTK2, TRIM32, AKR1B1, CRK, TIMM22, FABP4, EIF2S3, SERPINB2, FNDC3B, EIF3A, TIMP4, ADAM10, HOMER1, CDH6,
ADAMTS1, TMEM255A, PLIN3, CAST, TKT, CX3CR1, FXR1, NID2, RELN, ABCA1, TGFBR3, GALNT6, SCGB2A2, PROM1, SERPINA3, MAGEA6, EIF5B, SAT1, ZFC3H1, EGR1, HEATR1, FGF1, CHRDL1, TENT5A, PUF60,
CARMIL1, SAMD4A, F3, TEX10, RARRES1, ELK3, BRD2, CA12, PRRG1, HSPA8, HSPB8, ST3GAL6, GREB1, BTG2, TNC, HNRNPL, PDGFRL, SYNM, DDX21, OLFML2A, SRPX, RGS5, GOLGA8A, CASP10, ASPH,
DCLK1, HSF1, DBN1, BAG3, HEY1, RBM25, SCRIB, RET, ALDH1A1, KLK10, C3, ASS1, PFKFB3, CNTNAP1, SCGB1D2, RSRC2, PCSK5, PLAT, DYNC1H1, MAGEA3, TBC1D4, MSN, KMT2A, TFPI2, GNAS,
TNFRSF10B, CNR1, SCGB2A1, USP7, DTX4, L1CAM, KANK1, PABPC4, SPTBN1, ANKRD11, ELOVL2, ANXA1, TRIP6, MTUS1, LIPG, CYP1A1, FRY, CXCL8, SLC43A3, ABCG2, IFI16, TFF3, IL6R, GLDC, FGF9,
GSR, ARHGAP29, UCP2, PMAIP1, PNN, PLAAT3, HLA-B, DMD, DST, NOLC1, ATP1A2, TXN, ELF1, RUNX3, IPO13, EIF5A, NPAS2, CDC25A, RPS4Y1, MPPED2, HSPA1A, DNAJB4
